Organism: Homo sapiens
Source: Enrichr library RNAseq Automatic GEO Signatures Human
Set type: genes differentially expressed between conditions of a GEO RNA-seq study

Up-regulated or higher (250):
ADSS2 OPA1 HSD17B12 HSDL2 IGFBP3 PGM3 SPATA20 SLC4A7 TNFAIP1 ANKRD13A CBX6 GET1 SH3D19 NUS1 NEDD4L ENDOD1 TGFB1I1 FAM91A1 NADK ARHGAP1 SLC31A1 STS HIF1A PAFAH1B2 SH3BP4
RIOK3 SOAT1 CASP2 WAC WDFY1 TTC38 SLC7A5 AP3S1 NAPG TRIM47 ARF3 SLC38A1 LMO7 IL10RB ATP7A SLC10A3 IDH1 MFHAS1 ULK4 SLC16A3 SAR1B MYL12A GLO1 CLIP2 FNIP2
FAHD1 P3H2 MLF1 MORF4L1 TMED10 LAMP2 DAB2 SYNC CAB39 TAX1BP3 EIF2S2 ATP8B1 TMSB4X TMED8 PRDM4 VSIG10 RFC2 BCR PIGS VGLL3 PDGFD ATP13A3 POPDC1 HMMR AVL9
ACTR3 CDK6 CLTC GPRC5A PAQR4 NSF ACO1 EHD4 MGAT5 RRN3 CDIP1 PITRM1 BOLA3 CITED2 EMB VPS54 MTF1 EXOC5 YWHAZ GPRIN1 IL7R MORF4L2 AGFG1 DAAM1 AKAP12
PCGF5 DPYSL2 UGP2 ADAMTS16 THSD4 ERCC2 SLC26A6 PRSS23 TMEM14B CORO1B RHOQ CORO1C ZBTB38 NAPA RBBP5 MAPKAP1 TMEM97 RNF40 HMOX1 SOX9 SMAP2 ORAI2 SNX19 TUFT1 ELL2
SMARCA5 NGEF APBB1 ITGA5 LIMS1 CPA4 MFN2 MSN SLC2A1 BBOF1 IL1RAP COPZ1 CAV1 CASP7 TOR1A NXN RMND5A SWAP70 TBC1D2 KIAA2013 GPR176 RNF14 KIF3B SACK1H SEC24D
TNRC6A WDR82 HIPK2 MYBL2 CHST11 ERGIC1 MISP VPS18 PGD SFN LONP2 RAB8B CDC6 PKIA KTN1 FTSJ1 PEDS1 BZW2 LEPROT MAP1B CNN3 TSLIG3A HK1 TBC1D23 FGF2
ZDHHC7 PALLD DYRK2 PPP2R1B GIPC3 POLR2M NFIL3 LUZP1 DMBT1 TMEM54 PDP1 TRPC4AP CREG2 KIF26A CENPV MTMR6 SLC48A1 ARMC1 COPA SLC35A4 ARHGAP45 CIAO2A PLGRKT COL7A1 STRIP2
ADAM12 MARVELD1 EFEMP1 PPP1CC COL27A1 STX6 CRIM1 ASL ARHGAP19 PDGFC YAP1 OSBP2 MYO9B XPNPEP1 SLC35C1 TSPAN17 ARL5B DONSON TMEM14C LOXL4 RRP1B TCAF1 FOSL2 PTBP3 BTBD2
UNC13D PURB EIF4EBP2 ITSN1 UBE4A LRRC8D ANKFY1 SLC25A46 NFATC2 FYCO1 KLHL13 ABHD5 DUSP3 F2R NF2 SNX2 STK32B GREM1 DPY19L1 HIPK1 LIFR MORC3 GNPTAB METAP1 MYO5A

Down-regulated or lower (250):
ITSN2, FOXN3, PRRC2B, NEK1, WDR48, PHACTR2, SELENOI, CBX1, EXTL2, SPRED1, PLOD3, ANP32E, LRRC58, SENP5, B3GALNT2, DENND4A, STAG2, ACTR6, STK26, DEK, TEAD1, GDI2, CAMK2D, EDRF1, RYBP,
COX14, TMEM33, NUCLEOLIN, DGCR2, COX7A2L, TMEM87A, EAPP, MED28, COMMD6, SIX4, SLC12A2, ZC3H11A, HNRNPA2B1, SPPL2A, RAF1, C19orf48P, GAN, MRS2, RAMAC, NFYB, SLC39A6, ANAPC13, AKT2, PCMTD2, NUDCD1,
CDC50A, LEPROTL1, TMX3, SENP1, TERF1, KDELR2, RAD1, UHMK1, XRCC5, TMEM65, CHRAC1, TMEM9, GPATCH11, SUN1, ELK4, EIF4B, SAMD8, LMBR1, PTPA, UBE2Z, SETD7, PCGF3, PITPNB, NR2C2, BPNT2,
RNF11, AEN, PPAT, MSANTD4, TSC1, DCAF8, ZNF260, GMFB, PTTG1, CTDSPL, ZBTB5, DLX1, EFNA5, MESD, JRK, ZDHHC21, RP11-159D12.5, RBM27, LBR, BAG4, ZBTB34, MIGA1, SMIM15, COLGALT1, EIF2AK4,
ZNF37BP, TBL1XR1, H2AZ2, VHL, RBMS1, IST1, LPGAT1, LNPEP, ZNF451, ICE2, STAG1, SGPP1, PCNX4, PLEKHA1, SSX2IP, STX12, RNF220, FAABTP, LUC7L2, BANF1, ALG10B, GALNT11, CDC42BPA, NDUFC2, MDFIC,
ZBTB26, SUV39H2, UBE2V2, HMBOX1, VAMP3, PRKAA1, MRFAP1L1, PTPN13, POLR2D, MEMO1, EIF2S1, LMAN1, PREPL, HMCES, TRMT11, TMEM41A, PTBP2, ZNF84, NAA50, SLC16A7, ZFTA, CHSY3, ZNF148, EHMT1, LYSMD1,
SMAD5, PTAR1, CASP3, HINT3, ADAT2, MBTPS1, IREB2, SLC35F5, GABPA, PPP3CA, AP3M1, C6orf62, NFS1, PRKAA2, AGO2, P4HB, DDX18, NEMF, PRKX, TOPORS, SFT2D1, AKIRIN1, TSEN15, MRPS10, TRUB1,
FOXP2, GMEB1, SLC71A1, BIRC5, CARNMT1, RNF8, GNB4, DENND11, SACM1L, SPAST, ATE1, CEP57L1, KIF5B, NEU3, FBXO28, VBP1, PLEKHA8, LRP6, GFPT1, GXYLT1, TBC1D4, TLK1, PSMB2, TMTC3, SCML2,
MTA2, BRWD1, ELOVL1, RNF187, CRK, POFUT2, FKTN, CAPZA2, MTFR1, THUMPD1, ERGIC2, RNF217, ERVK3-1, TRNT1, SHPRH, CLDN12, CCNT2, CACNA2D1, PTPN14, PALS1, KLHL28, CD164, PNN, PFDN4, SBNO1,
PPM1L, UNC119B, CHMP5, ARMC10, MAGT1, ATP2A2, UGT8, JTB, TRIM23, COPS9, PURA, CCSAP, CLNS1A, CYRIB, YOD1, OTULINL, PGRMC1, ETNK1, AGO3, DCAF7, ATPAF1, RCN2, ARFIP1, NAP1L1, PRRC2C

Gene list: Cap Methyltransferase Rnmt-Ram Pol GSE87767 1
Study: GSE87767
